Organism: Homo sapiens
Source: Harmonizome dataset Carcinogenome Chemical Perturbation Carcinogenicity Signatures
Set type: small molecule perturbation
Association: gene-small molecule perturbation associations by differential expression of gene following small molecule perturbation
Measurement: gene expression by L1000 assay

Increased expression (38):
- E2F2 (E2F transcription factor 2)
- CHN1 (chimerin 1)
- SNAP25 (synaptosome associated protein 25)
- NUDT9 (nudix hydrolase 9)
- ANO10 (anoctamin 10)
- AMDHD2 (amidohydrolase domain containing 2)
- ATP11B (ATPase phospholipid transporting 11B (putative))
- ABCC5 (ATP binding cassette subfamily C member 5)
- STK10 (serine/threonine kinase 10)
- TEX10 (testis expressed 10)
- CCNF (cyclin F)
- SATB1 (SATB homeobox 1)
- KDM5A (lysine demethylase 5A)
- CSK (C-terminal Src kinase)
- MEST (mesoderm specific transcript)
- PEX11A (peroxisomal biogenesis factor 11 alpha)
- ADRB2 (adrenoceptor beta 2)
- EPN2 (epsin 2)
- RXYLT1 (ribitol xylosyltransferase 1)
- CCDC85B (coiled-coil domain containing 85B)
- HEBP1 (heme binding protein 1)
- TIAM1 (TIAM Rac1 associated GEF 1)
- PIH1D1 (PIH1 domain containing 1)
- CYCS (cytochrome c, somatic)
- KCNK1 (potassium two pore domain channel subfamily K member 1)
- ST3GAL5 (ST3 beta-galactoside alpha-2,3-sialyltransferase 5)
- EPHB2 (EPH receptor B2)
- HERC6 (HECT and RLD domain containing E3 ubiquitin protein ligase family member 6)
- PRR15L (proline rich 15 like)
- PRRC1 (proline rich coiled-coil 1)
- CDK6 (cyclin dependent kinase 6)
- VGLL4 (vestigial like family member 4)
- NEDD4 (NEDD4 E3 ubiquitin protein ligase)
- MAMLD1 (mastermind like domain containing 1)
- PPARG (peroxisome proliferator activated receptor gamma)
- RPS6KA1 (ribosomal protein S6 kinase A1)
- GATA3 (GATA binding protein 3)
- SRC (SRC proto-oncogene, non-receptor tyrosine kinase)

Decreased expression (28):
- ST6GALNAC2 (ST6 N-acetylgalactosaminide alpha-2,6-sialyltransferase 2)
- UGDH (UDP-glucose 6-dehydrogenase)
- ZNF586 (zinc finger protein 586)
- SLC35F2 (solute carrier family 35 member F2)
- LDHD (lactate dehydrogenase D)
- HSD17B11 (hydroxysteroid 17-beta dehydrogenase 11)
- CNDP2 (carnosine dipeptidase 2)
- SPAG4 (sperm associated antigen 4)
- SNX11 (sorting nexin 11)
- ANKRD10 (ankyrin repeat domain 10)
- ATP6V1D (ATPase H+ transporting V1 subunit D)
- RGS2 (regulator of G protein signaling 2)
- CD320 (CD320 molecule)
- PKIG (cAMP-dependent protein kinase inhibitor gamma)
- VDAC1 (voltage dependent anion channel 1)
- ADI1 (acireductone dioxygenase 1)
- PECR (peroxisomal trans-2-enoyl-CoA reductase)
- TARBP1 (tRNA guanosine 2 -O-methyltransferase TARBP1)
- MAP4K4 (mitogen-activated protein kinase kinase kinase kinase 4)
- SNCA (synuclein alpha)
- TSEN2 (tRNA splicing endonuclease subunit 2)
- VPS45 (vacuolar protein sorting 45 homolog)
- EIF5 (eukaryotic translation initiation factor 5)
- ORAI3 (ORAI calcium release-activated calcium modulator 3)
- MARCHF2 (membrane associated ring-CH-type finger 2)
- GET1 (guided entry of tail-anchored proteins factor 1)
- GNAS (GNAS complex locus)
- CCNB2 (cyclin B2)

Gene list: CRCGN012_HEPG2_24H:K06
2-chloroacetophenone 1.26 um perturbation at 24 h in HEPG2 (Carcinogenome)
